# CPC006 MDST8 6H-BRD-K37865504-10.0

Organism: Homo sapiens
Source: Enrichr library LINCS L1000 Chem Pert
Set type: genes differentially expressed after treatment with a drug or compound
Resource: https://clue.io/

Up-regulated or higher (60):
ZNF586 AGK PHGDH MELK FTSJ1 PKLR CORO1A CNGB3 NUS1P3 DVL1 CDC45 CIB2 ADSL ATP2C1 NTRK2 ZXDC AKAP8L DDX3X IGHM ANAPC5 GEMIN4 UBE3B ANXA2P1 CDH17 RRP1B
IL13RA1 CYP2E1 IRS4 AKAP9 MAPKAPK2 RECK ZWILCH IGFBP1 BTBD7 RAB11FIP2 PXN POU3F2 NREP HDGFL3 BSPRY NPY HHLA1 HSP90B1 ZXDB HSPH1 HADH STK38 LMX1B NCAPD2 COPZ2
OGFRL1 APBB2 TNPO2 CGGBP1 RBMS1 DICER1 LHX1 AMACR BPESC1 DR1

Down-regulated or lower (94):
NR0B1 NCK2 HLTF NRSN2 KCNMA1 FERMT2 JUN SPAG7 LINC01565 BBS10 ZNF329 ALDOB NRP1 RADX ARHGAP33 ITGA2B IGFALS FBXO21 TCF12 IGF1R TANC2 ATOX1 CDS2 INHBE AKT3
CLINT1 SNX6 KCNA6 EFCAB11 PGM1 NAXD CTSE AASS EI24 NPR2 SMYD3 CCND2 CD163 PDE4DIP EID1 TDRD3 ALOX5AP AHCYL2 INF2 CPNE6 CCR9 ATF5 CCNC ATP2B1 KIF18B
ITCH NPAS2 ABCA5 RAB31 ABL1 HEBP1 HBB ING1 COMT ANKRA2 FXYD5 ABCA6 IGF2R NR0B2 EPAS1 KAZALD1 HUS1 PFKL PHC1 IFT81 ARMC6 NRTN PSMG1 ADAP1 IL16
NPRL3 ATP6V0E1 TALDO1 CROCCP3 P2RY2 EIF1AX HEXB DLEC1 COPZ1 DIPK2B CTRL BAIAP2 OR10J1 HLA-DRA MISP NRF1 PREPL TMEM267 LDHC
